Gene list: PS2APP Microglia Transgenic 13 months GSE75431
Species: Mus musculus
Database: Enrichr library RNA-Seq Disease Gene and Drug Signatures from GEO
Study: GSE75431
Set type: genes differentially expressed between conditions of a GEO RNA-seq study
Resource: http://www.ncbi.nlm.nih.gov/geo/

Up-regulated or higher (499):
Gm13204, mt-Nd1, Srek1, Hba-a2, Ift54, Rpl39l, Srp14, Pcgf2, Col6a4, Hbb-bt, Pno1, Rpl10-ps1, Bhlhe40, Gdpd2, Lrtm1, Gm9531, Cited2, Col20a1, AC133103, Nhsl3, Mtrnr2l7, Fam20c, Adamts1, Gm5805, Prpf40b,
Pqbp1, Gm13246, Gm8864, Trpc5, Ptchd1, Cfap418, Gm15427, Slx4, Rpl10l, Tektip1, Dmd, Pou1f1, Axl, GM17535, Epor, Fyn, Fam229b, Taf3, Syce2, Gm5869, Gm6682, Ola1, RP24-545I11, Hnrnpa0, Tcim,
Mfap1b, Gm13349, Ddi2, Gm6044, Rbpj-ps3, Ahi1, Ccdc57, Egln3, Synj2, Gm10036, Cox6a2, Gm11703, Gm44083, Fbl-ps2, Phf2, Rpl15, Gm13301, Actr3b, Mif, Gm5298, Thpo, Wnt2, Rps6-ps1, Gm12643, Chac1,
Gm18985, AI661453, Gm13215, Gm13241, Dkk2, Chchd6, Thsd1, Impdh2-ps, Atxn7l2, Setdb2, Slc6a13, Def8, Fmn1, Apex1, Ccdc91, Rbm25, Rpl31-ps4, Gm5884, Efr3b, Lgals3bp, Ryr2, Cfap36, Dnase1, Satb2, Gm18757,
Nexn, Ptma, Gm12912, Lars2, Rpl37, RP23-221P20, Cep70, Tigit, Gm8226, RP23-115C10, Gm9687, Cst7, Or4d11, Gm32858, Sltm, Gm16409, Gng5, Lox, Zfp827, Gsto1, Ap3m1-ps, Eef1b2, Rmdn2, Gm10053, Mocos,
Tac1, Cd40lg, Cd274, Gm5931, Gm6206, Gm28635, Rpl31, Gm15549, Cnga1, Gm14892, Gm12482, Otof, Scn4a, Gm4767, Gm10163, Acta1, Nr4a2, Csf1, Dck, Psat1, Kat5, Taf4b, Ank, Speg, Pgam2,
Rasl11a, Gm6776, GM10800, Dcxr, Lrrc27, Gm7353, Mamdc2, Gas2l3, Gm6863, Vat1, Rtl1, Nr1h3, Hnrnpa1, Gnas, RP24-364D22, Hcar1, Ctnna3, Mad2l2, Tmsb10, Gm17909, Gm9364, Aff3, Rps6-ps4, Gm20775, Lrguk,
Pknox2, Rpl32, Ikbke, Rps3a3, Adi1, Cwc15, Trank1, Arnt2, Psmg1, Gm6543, Rgs16, Gm14150, Gm12901, Col11a1, Gm17060, Rpl10-ps3, Prrt2, Il1r1, AC152063, Neto1, Lgi2, Ndufa1, Fbxo24, Hagh, Pdzk1ip1,
Tomm20, Lrrc7, Aadacl3, Mrm3, Dhx32, Rps16-ps3, Gm4468, Gm16867, Micall1, Gm21974, BC023829, Rpl30, Rpl36a-ps3, Rpl36a-ps2, Psma6, Hes7, Capg, Gng12, Rhox8, Gm9385, Gm15732, Atp5pf, Trpm6, Scrg1, Rpl30-ps9, Mrps33,
Pianp, Gm7887, Gfap, Slc3a1, GM11168, Aldh1a1, Hspd1, Ttll6, C130074G19Rik, Foxg1, Chst3, Map4k1, Best1, Fth1, Nup210l, Gm10359, Slc7a13, Plin2, GM10720, Gm4895, GM10718, Nmi, Rpl34-ps1, Egr2, Tceal9,
Il1r2, Slc9a5, Trmt10c, Siah1b, GM20721, Gm12671, Catspere1, Clspn, Card11, Ankrd42, Hbb-bs, Maff, Or5an1c, Myo5a, Slc23a3, Hif1a, Serp1, Rpl7a-ps12, Kif23, Gm3558, Dscam, BC100451, Rps27rt, Hpse, Ube2u,
Gpatch4, Clec7a, Mycbpap, Garin5a, Acsbg1, Gm9159, Fabp5, H1f3, Gm15807, Vil1, Hspe1, Plk5, Gm12411, Cntn6, Gm10123, Eef1a1, mt-Co2, Gm4204, Ndufb6, Ovgp1, Tpt1-ps3, Dennd3, Baiap2l2, Vapa, Ppef1,
Gm3883, mt-Nd6, RP23-154H18, Ccl6, Dact1, Gm6136, Uty, Gkap1, Gm13238, Ppp1r3c, Rpl17-ps5, Ifnlr1, Rpl21-ps15, Flt1, GM9985, Kat2a, Gm13508, Ccl3, Cdk11b, Gm15159, Rpl19-ps1, Gm3264, Zbtb47, Snca, Gpc6,
Gapdh, Erdr1x, Spp1, Gm14414, Rtkn, Nol3, Eif3a, Gm45140, Gm15583, Lxn, Rap2b, Gm8420, Gm14741, Snx12, Efcab12, RP23-145I16, Fhad1, Atf3, mt-Nd4, Gm13678, Rpl27-ps3, Rai14, Pgam1, Slc25a5, Luc7l3,
Zfp628, Myo1e, Garem2, Gm3373, Avpi1, Rpusd4, Rpl15-ps3, Mterf2, Siglecl2, Ahnak2, Dnai7, Thy1, Atp6v0c-ps2, Gm2522, Gm12960, Tvp23b, AF529169, Pdcd7, 6330409D20Rik, Pex7, Pdcd1, Incenp, Gm12934, Ppargc1b, Dap,
Gm7424, Dlx1, Pdcd6, Or8i2, Gm6900, Gm7134, Gm15335, Zfp781b, Gm14138, Itgax, Ccdc33, Hcar2, Pdlim2, Alpk1, Gm15953, Wfikkn1, Dsn1, GM10801, Tigar, Pgk1, Gucy2e, Gm9794, Tamalin, Anapc15, Sgpp2,
Rpl23a, Snrnp27, Gm5859, Cenpe, Lonrf3, Ankrd23, Gm12503, Tpi1, Rps16-ps2, Mrrf, Moxd1, Dbt, D130043K22Rik, Dgkz, Gm11841, Hba-a1, Gm5940, GM10721, mt-Nd5, mt-Cytb, Timm8a1, Trpm1, Gm5898, Gm9294, Cspg4,
Vmn2r29, Arrdc4, GM10717, Gpr162, Gm13862, Nelfe, Prdx1, Hmgb1-ps8, Btbd35f27, Dock6, Gm14292, Mrip-ps, Gm336, Mphosph10, Prep, Nup42, Anxa5, Otud6b, mt-Nd3, Pacsin1, Matn2, Gm29605, Reep4, Gm10340, Rpl28-ps1,
Atp6v0d2, Apbb2, Gvin-ps3, B4galnt2, Gm45234, Igf1, Cntln, Rnf7, Uqcrfs1, Gm12397, Klhl21, Plekhh2, Mylk4, Gm10128, Dcaf15, GM21738, Prr36, Fgr, Gm9449, Gm15739, Cacna1a, Mtif2, Spag1, Rps25, Dgki,
Ftl1, Akap5, Smim5, Ddx31, Plekhm2, Mrpl32, Serpine1, Cetn3, Gm13302, Acaca, Rab7b, Zfp59, Gm7816, Espn, Cpeb1, Mid1-ps1, Ybx1, Kcna3, Gpnmb, Ctdp1, Gm8730, Knop1, Etl4

Down-regulated or lower (499):
Hexd, Ewsr1, GM21897, Clk4, Zfp638, Nsd1, Fry, Rps6ka1, Trpm2, F11r, Hnrnph1, Ranbp2, Myo9a, Psap, Smarca2, Stab1, Inpp5d, Myo1f, Sik2, Plcb2, Gm37515, Jmjd1c, Srgap2, Senp2, Dpysl2,
Abl1, Macf1, Map4k4, Ccr5, Hsp90b1, Git2, Atp6v0a2, Mtus1, Pan3, Ddx17, Bmpr2, Gcnt1, Abi3, Adgrg1, Ctsd, Mast3, Arhgap12, Gm42927, Mef2c, Man2a2, Gm38356, Fyb1, Sap25, Arhgap5, Rnf216,
Gm13722, Pcnx3, Nisch, Rbm39, Lgmn, Mtcl2, Slc25a37, Tmem119, Entpd1, Ubap2l, Itsn2, Tcf4, Eif4a2, Elmo1, Ppp2r5a, Serinc3, Bod1l, Chpt1, Fgd4, Csf1r, C1qb, Uba7, Mertk, Fam193a, Dock2,
Mmachc, Wdr31, Kidins220, Tns1, Hivep3, Fgd2, Gm43960, RP23-296K6, Ophn1, Tmsb4x, Chd9, Akap9, Dnm2, Klf3, Lrch4, Tgfbr1, Atf7ip, Il10ra, Rsrp1, Slc12a6, Nfam1, Ubc, Tmem245, Siglech, Lair1,
Sbno1, Ikzf1, Nbea, Gsap, P2ry12, Chd2, Vps13d, Col27a1, Cd180, Atp8a1, Phc3, Camk1, Cd81, Tpcn1, Ctsb, Cfh, Prkcd, Mbnl1, Mid1, Gm37102, Zmiz1, Ptprc, Pik3cg, Tcf25, Atp8a2,
Kctd12, Epb41l2, Nrros, Samhd1, Ankhd1, Gm9964, Whrn, Rbm26, Kif21b, Pag1, Dnajc7, Kmt2e, Lyl1, Tcirg1, Trio, Selenop, Arhgef2, Pds5a, Cflar, Abca9, Snhg11, Diaph2, Bltp1, Ankrd11, Celf2,
Eif4g3, Dgkd, Rere, Med12l, Tjp1, Slc7a8, Dock4, Ferry3, Pik3r1, Zcchc7, Rock2, Crebbp, Ogt, Ivns1abp, Pkd1, Cx3cr1, Abcc3, Gm45038, Tet3, Nipbl, Camta2, Nopchap1, Smap2, Cd33, Pnisr,
Tubgcp5, Lpin2, Psg16, Ccnt2, Ctsz, Csmd3, Gm43540, Saa3, Iffo1, Tmem72, Kat6a, Actb, Nav3, P2ry13, Slc1a2, Wdfy4, Rptor, Tmem63a, Ptprj, Zfp292, Sirpa, Cic, Stard9, Gcn1, Cbl,
Fbrsl1, Lrp1, Ighm, Tanc2, Cyfip1, Slc16a6, Pmepa1, Atxn2l, Dock10, Gm42857, Cd84, mt-Co1, Cep170, BC037034, Vsir, Trip12, Hpgds, Lpar6, Hnrnpa2b1, Syk, Pecam1, Vav1, Map4, Ubr5, Ankrd17,
Irf8, Kmt2c, Cltc, Zzef1, Fam91a1, Gm42785, Fermt3, Vps13b, Nrip1, Plxnb2, Ddx5, Rtn4, Mdm4, Scamp5, Nlrp1b, Pip4k2a, Dync1h1, Fyco1, Setd2, Nfat5, Itga6, Usp34, Zfp207, Selplg, Nlrp1c-ps,
Arhgap27, Atp6v0a1, Scamp2, Man2b1, Ccnl1, Dmxl1, Cttnbp2nl, Cyth4, Kmt2d, Setd5, Bltp2, Itgam, Acad9, Sbf2, Wsb1, Son, Arhgef40, Mgat4a, Tnrc6b, Plxna4, Madd, Eif4g2, Golm1, Rbm5, Sf1,
Usp24, Pde3b, Apbb1ip, Pld4, Lyz2, Arhgap39, Snrnp70, Mkln1, Zfp280d, Baz2b, Mef2a, Cst3, Pik3cd, Grn, Sparc, Arhgap30, Ddx39b, Laptm5, Herc1, Tacc1, Calb1, Ncf1, Phyhd1, Slco2b1, Acer3,
Glul, Arhgap45, Qki, Aftph, Bin1, Prrc2c, Comt, Gns, Dip2b, 9930111J21Rik2, Trem2, Srrm1, Tbxas1, Smg1, Adap2, Extl3, Abca1, Bptf, Dst, Sipa1, Hnrnpu, Apc, Pign, Zeb2, Ep300,
Lcp1, Grk2, Rapgef6, Dock8, Ubr4, Srcap, Zfp488, Nckap1l, Akap13, Lyn, Nav2, mt-Co3, Tpr, Ccdc93, Srrm2, Noct, Ncoa3, Zfp710, Tab2, Tmcc1, Ly6e, Prrc2a, Luc7l2, Lrrk1, Gm44715,
Dennd1c, Birc6, Leng8, Arhgap4, Plxdc2, Zc3h11a, Snx5, Blnk, Csf2rb, Sfi1, Atp6v0b, Oga, Specc1, Pou2f2, Hps4, Bmp2k, Myo9b, Nxf1, Ssbp2, Arap3, Gdi1, Arid1a, Taok1, Il6ra, Dtx4,
H2-Ab1, Phkg1, Abcc5, Sf3b1, Tpm3, Lcp2, C1qa, Capn3, Slc38a6, Frmd4a, Rreb1, Resf1, Gvin4, Zbed6, Csf3r, Fmnl3, Herc2, Pld1, Tut7, Zfhx3, Prex1, Il6st, Mga, Kmt2a, Ints6l,
Krit1, Dennd4a, Ash1l, Akna, Wdfy3, Fchsd2, Gramd1a, Frmd4b, Acap2, Tulp1, Ski, Picalm, Skil, Rnf213, Hook3, Unc93b1, Gm17132, Itpr2, AW822252, GM21750, Slc36a1, Kdm3b, Tnrc18, Tln1, Nf1,
Lyst, Srsf5, Fes, Zfc3h1, Gm21244, Tlr7, Myh9, Hexb, Hddc3, Dido1, Acp2, Marf1, Gm42669, Insr, Cd74, Gnai2, Arhgef1, Mlxipl, Sall1, Pak2, Trrap, Ctsa, AC149090, Trpm7, Olfml3,
Irf2bp2, Arap1, H2-K1, Pik3r5, Fnbp1, Fus, Mpeg1, Atrx, Lpcat2, Mapk14, Gal3st4, Zc3h7a, Itgb5, Ppp1r9a, Ptgs1, Ubn2, Ankrd44, Slc29a3, Rrbp1, Ssh2, Ino80d, Gvin1, Rab3il1, Huwe1, Rassf2,
Numb, Clk1, Arrb2, Maf, Cfap74, Rbm33, C1qc, Stox2, Fcrl2, Gfm2, Gm17131, Zfp652, Ktn1, Wnk1, Phf14, Mycbp2, Ncor1, Ubr2, Rab3gap1, Lrrc3, Abhd12, Il17ra, Arhgap22, Zbtb20
